# CPC008 HT29 6H-ncgc00241726-01-10.0

Organism: Homo sapiens
Source: Enrichr library LINCS L1000 Chem Pert
Set type: genes differentially expressed after treatment with a drug or compound
Resource: https://clue.io/

Up-regulated or higher (85):
- EPHB2 (EPH receptor B2)
- PIERCE1 (piercer of microtubule wall 1)
- STUM (stum, mechanosensory transduction mediator homolog)
- FOXN1 (forkhead box N1)
- ITGA2 (integrin subunit alpha 2)
- BIK (BCL2 interacting killer)
- ATP1B2 (ATPase Na+/K+ transporting subunit beta 2)
- CAPN9 (calpain 9)
- CLTA (clathrin light chain A)
- GPR173 (G protein-coupled receptor 173)
- DEGS1 (delta 4-desaturase, sphingolipid 1)
- ZNF329 (zinc finger protein 329)
- DYNC1LI2 (dynein cytoplasmic 1 light intermediate chain 2)
- ZBTB38 (zinc finger and BTB domain containing 38)
- ASB4 (ankyrin repeat and SOCS box containing 4)
- GOLGA1 (golgin A1)
- CD84 (CD84 molecule)
- CCHCR1 (coiled-coil alpha-helical rod protein 1)
- PPP2R5D (protein phosphatase 2 regulatory subunit B'delta)
- INF2 (inverted formin 2)
- CCL5 (C-C motif chemokine ligand 5)
- IFNA2 (interferon alpha 2)
- FAXDC2 (fatty acid hydroxylase domain containing 2)
- HUS1 (HUS1 checkpoint clamp component)
- DDX19A (DEAD-box helicase 19A)
- HEMK1 (HemK methyltransferase 1, mitochondrial release factors N(5)-glutamine)
- CCND3 (cyclin D3)
- ACAA2 (acetyl-CoA acyltransferase 2)
- CAPZA2 (capping actin protein of muscle Z-line subunit alpha 2)
- ELAVL1 (ELAV like RNA binding protein 1)
- BATF (basic leucine zipper ATF-like transcription factor)
- BECN1 (beclin 1)
- HEBP1 (heme binding protein 1)
- KCND2 (potassium voltage-gated channel subfamily D member 2)
- CMPK1 (cytidine/uridine monophosphate kinase 1)
- KARS1 (lysyl-tRNA synthetase 1)
- CPNE3 (copine 3)
- MOG (myelin oligodendrocyte glycoprotein)
- PLEKHM1 (pleckstrin homology and RUN domain containing M1)
- DDB1 (damage specific DNA binding protein 1)
- GCNT2 (glucosaminyl (N-acetyl) transferase 2 (I blood group))
- P4HTM (prolyl 4-hydroxylase, transmembrane)
- CA12 (carbonic anhydrase 12)
- HLF (HLF transcription factor, PAR bZIP family member)
- NR0B1 (nuclear receptor subfamily 0 group B member 1)
- IL16 (interleukin 16)
- NABP1 (nucleic acid binding protein 1)
- HEATR1 (HEAT repeat containing 1)
- LMX1B (LIM homeobox transcription factor 1 beta)
- RASA3 (RAS p21 protein activator 3)
- PAGR1 (PAXIP1 associated glutamate rich protein 1)
- CRBN (cereblon)
- IL6ST (interleukin 6 cytokine family signal transducer)
- CSH1 (chorionic somatomammotropin hormone 1)
- ITGA2B (integrin subunit alpha 2b)
- NOP14-AS1 (NOP14 antisense RNA 1)
- NEU2 (neuraminidase 2)
- CCKBR (cholecystokinin B receptor)
- B4GALT4 (beta-1,4-galactosyltransferase 4)
- TBC1D1 (TBC1 domain family member 1)
- NR0B2 (nuclear receptor subfamily 0 group B member 2)
- CCL7 (C-C motif chemokine ligand 7)
- FN1 (fibronectin 1)
- PLS1 (plastin 1)
- LOC100508797
- C1QA (complement C1q A chain)
- CIZ1 (CDKN1A interacting zinc finger protein 1)
- PHGDH (phosphoglycerate dehydrogenase)
- ARHGAP28 (Rho GTPase activating protein 28)
- CIAO3 (cytosolic iron-sulfur assembly component 3)
- CNDP2 (carnosine dipeptidase 2)
- EPS8L1 (EPS8 signaling adaptor L1)
- HLTF (helicase like transcription factor)
- GNAS (GNAS complex locus)
- ATP6V0A1 (ATPase H+ transporting V0 subunit a1)
- CDC14B (cell division cycle 14B)
- ZNF16 (zinc finger protein 16)
- NFIB (nuclear factor I B)
- HEY1 (hes related family bHLH transcription factor with YRPW motif 1)
- MAP3K3 (mitogen-activated protein kinase kinase kinase 3)
- ANKRA2 (ankyrin repeat family A member 2)
- LHCGR (luteinizing hormone/choriogonadotropin receptor)
- RENBP (renin binding protein)
- HSPH1 (heat shock protein family H (Hsp110) member 1)
- AHCYL2 (adenosylhomocysteinase like 2)

Down-regulated or lower (118):
FEV, KAT7, DLG5, ENTPD4, GDPD5, IL1B, CDC45, FHL1, FSTL3, ACTG1, CREBZF, EGFR, JADE2, MYO10, G0S2, DDX3X, ARHGAP33, TRIB1, RHOV, CALM1, PRY, GUF1, KHDRBS3, GARRE1, CTBP2,
ALDH3A2, ELAVL1, TCF3, CREM, FAM13A, BICD2, FKBP2, APH1A, APPBP2, ARHGAP32, COG7, SND1-IT1, FANCI, DAPK3, ADAM22, DR1, ASAP3, GRIN1, CPSF7, EDEM1, CNOT7, CHRNG, ADNP, AKR1C1, APP,
PSMA7, KDELR2, CASP6, ADIPOR2, DCTN4, DHRS9, HBB, EPAS1, ANK2, EEF1E1, TAOK2, COQ8A, DNAI1, FKBPL, DOCK6, CLEC7A, DNAJC8, EPB41L1, ABHD2, PRG4, WASHC3, CCDC28B, CARD8, TRIB3, NR1I2,
CKS2, GSK3A, PPP1R7, EDAR, KRAS, IL4R, GZMA, VAT1, GPATCH3, HCN4, CHIC2, PRKY, BEX4, NPRL2, INPP5D, ADGRG2, CAMSAP2, CDH6, H3C8, EIF1AX, CTSK, BRF1, NUP210, PPP1R15A, ITIH4,
EIF5A, COG4, GRM4, HACL2, HPRT1, PRR15L, CSNK1A1, CX3CR1, DDAH2, BMP7, TRIO, ZNF324, HFE, ADSL, BMP15, CAD, EHD3, CAPZB
